Responses Short-Term Nutrient-Exercise Humans GSE99963 1
Homo sapiens, Enrichr library RNAseq Automatic GEO Signatures Human

Study: GSE99963
Set type: genes differentially expressed between conditions of a GEO RNA-seq study

Up-regulated or higher (250):
A2M ABCA7 AC090094.1 ACLY ACTB ADGRE5 AEBP1 AHNAK2 AKR1A1 ANXA2 APEX2 APLP2 APOL2 ARHGAP1 ARHGAP4 ARHGDIA ARMCX6 ARPC3 ASS1 ATOX1 ATP9A BCL9L BGN C1QB C1QC
C1R C1S C3 C4A CALR CAPNS1 CBR1 CBX6 CCDC80 CD14 CD151 CD163 CD276 CD44 CD63 CD68 CD81 CD99 CDC25B CES2 CFL1 CHPF2 CHRDL2 CHRND CIAO2B
CIB1 CKAP4 CLIC1 COL16A1 COL1A1 COL1A2 COL3A1 COL5A1 COL5A2 COL6A1 COL6A2 COL6A3 COLGALT1 COXFA4L2 CSPG4 CTSA CTSB CTSD CTTN CYB5R3 CYP1B1 DAB2 DAGLA DNMT1 DPP3
DYNC2I2 DYSF ECM1 EEF1A1 EFEMP1 ELN EMILIN1 ENO1 F13A1 FCGBP FCGRT FKBP10 FLOT1 FSCN1 FTL G6PD GBA1 GBP2 GGT5 GNAI2 GPX3 GRN HLA-A HLA-B HLA-C
HMOX1 HTATIP2 ICMT IFFO1 IFI30 IFITM3 IGFBP4 IRAK1 ITGA5 ITGAM ITGB2 ITM2C JPT1 KATNB1 KCNN3 LAPTM5 LCP1 LGALS1 LGALS3BP LGMN LILRB5 LMNA LOXL2 LRP1 LRP10
LYZ MAGED2 MAPK11 MICU1 MIEN1 MKI67 MRAS MSN MVP MXRA5 MYBPH MYOF NELFE NES NFKB2 NNMT ODF2 OLFML2B OLFML3 OS9 P2RX5 PACS1 PANX1 PARM1 PCOLCE
PDIA4 PDIA6 PEA15 PFN1 PGAP6 PI4KA PIGT PLA2G15 PLAAT4 PLAU PLCB3 PLEKHA4 PLIN3 PLOD3 PLP2 PLTP PLVAP PNPLA6 POLE4 PPIB PPP1R9B PRG4 PSAP PSMA7 PSMB8
PSMD2 PSME1 PSME2 PTGFRN PTMS RAB13 RAMP3 RCN3 RELB RFX5 RHOC RNASE1 RNPEPL1 RP11-295K3.1 RPL3 RPL3P4 RPN1 RPN2 RRAS S100A10 S100A11 S100A6 SACK1G SDC3 SELENON
SERPING1 SERPINH1 SH3PXD2A SH3PXD2B SHKBP1 SIGLEC1 SMARCA4 SORT1 SPARC SPRYD3 SRPX SSX2IP STAB1 STMN1 SULF2 TADA3 TAPBP TGFBI TGM2 THBS4 THY1 TIMP1 TKT TMED9 TMSB10
TNC TNFAIP3 TPM4 TPP1 TPPP3 TRAF3 TRIM47 TRMT112 TRPV2 TTYH3 TUBA1A TUBA1B TUBB TUBB2A TXN UCHL1 USP11 USP5 VAT1 VCAN VCP VIM VSIG4 VWA1 ZDHHC12

Down-regulated or lower (250):
AAMDC, ABCA5, ABCA9, ABRA, ACADM, ACADSB, ACAT1, ACO2, ADAM32, ADH4, ADHFE1, ADSS1, AFG3L2, AGMAT, AIMP2, AKAP19, ALAS1, ALDOA, AMY2B, ANAPC16, ANKRD39, ANKS1A, ANO5, AP002962.1, AQP4,
ARID1B, ART3, ART5, ASTN2, ATP2A1, BCKDHA, BCL6, C15orf61, C1orf21, C22orf39, CA14, CALML6, CAMTA1, CAPN7, CAV3, CCDC122, CEP85L, CHCHD3, CIMIP2B, CKB, CNNM3, CNST, COQ10A, COX10, COX6C,
COX7A1, COX7B, COX8A, CPEB3, CS, CTNNBIP1, CYB5R2, CYC1, CYCS, CYP4B1, DBNL, DECR1, DHRS3, DHRS7C, DLAT, DNAJB5, DOK7, DUSP4, EGLN1, EIF1, ENO3, ENY2, FBXO40, FGD4, FHIP1A,
FHL3, FLRT1, FOXO3, FRAS1, FRK, FRMD3, FXN, FXYD2, GAMT, GEMIN6, GGT7, GMPR, GOT1, GOT2, GPATCH8, GPD1L, GPR157, GRIK2, HBEGF, HEXIM2, HIBADH, HNRNPUL2, HSPBAP1, ICE2, IDH3A,
IDI2, IRF2BP2, ISCA1, ITGAD, ITGB6, ITIH6, JPH1, KAT8, KCNJ12, KCNV1, KIAA0408, KIAA2012, KLF9, KPNA5, KRT42P, LCLAT1, LGALSL, LINGO4, LRPPRC, LYRM7, MAP1LC3A, MED28, METTL21EP, MFSD1P1, MIMS1,
MIPOL1, MN1, MOB3B, MPC1, MSI2, MT-ATP6, MT-CO2, MT-CYB, MT-ND1, MT-ND4, MT-ND4L, MT-ND6, MT1X, MTATP6P1, MTR, MYORG, MYOT, N4BP2L2, NDUFA10, NDUFA5, NDUFA9, NDUFB10, NDUFB3, NDUFS1, NEDD1,
NEDD4, NEDD4L, NNT, NXPE3, OR7E47P, OSBPL9, OTUD4, OXA1L, OXNAD1, PCBD2, PCMTD1, PDE4C, PDHX, PERM1, PFKFB1, PFKM, PGAM2, PGM1, PHKA1, PHKA1P1, PITX3, PKM, PLEKHA5, PLEKHN1, PLPP2,
PNISR, PPARGC1A, PPP3CB, PRR34, PTAR1, PTCD3, PYGM, RASL10B, RBM33, RCL1, REXO1L1P, RNF150, RPL3L, RXRG, SAMM50, SAR1B, SCML1, SCUBE2, SDHA, SDHC, SEC31B, SESN1, SETBP1, SETD7, SLC16A3,
SLC19A2, SLC25A12, SLC25A3, SLC25A30, SLC25A36, SLC25A4, SLC36A2, SLC38A3, SLC49A4, SLC7A2, SORBS1, SP4, SPAAR, SRSF5, SSPN, ST3GAL1, SUCLA2, SUCLG1, TAPT1, TARS3, TBC1D32, TDRD3, TFRC, TLL2, TMED4,
TMEM143, TMEM150A, TMEM182, TMEM52, TMEM65, TOR1AIP1, TP53INP2, TPI1, TRO, TRPM3, UBE3C, UCHL5, UPK3A, UQCRB, USP53, VLDLR, WWP1, ZBTB16, ZBTB44, ZNF146, ZNF326, ZNF76, ZNF772, ZNF839, ZYG11B
